# ROGDI

Organism: Homo sapiens
Source: Harmonizome dataset CM4AI KOLF21J CRISPRi Gene Perturbation Atlas
Set type: gene perturbation
Association: gene-gene perturbation associations by differential expression of gene A following perturbation of gene B
Measurement: gene expression by RNA-seq

rogdi homolog (Drosophila). This gene encodes a protein of unknown function. Loss-of-function mutation in this gene cause Kohlschutter-Tonz syndrome. Alternate splicing results in multiple transcript variants. [provided by RefSeq, Mar 2012] (NCBI Entrez Gene Database, 79641)

Increased expression (211):
GJA3, LRRC55, TSPAN1, GJA10, SPAM1, GCKR, KLHL6, HSPB6, IGFL3, TACSTD2, TIGIT, ACSM4, GCSAM, DSG1, TNFRSF14, EPO, PTPN20, CFAP157, TNFSF13, TDRD9, DUSP29, SELP, CPB2, GUCY2D, PAGE4,
H1-6, CWF19L1, RIOX2, ALPK2, SLC6A2, FMNL3, LRRD1, SLC6A19, RAET1G, RNF17, TMEM212, GJB4, PCDHB1, TUBE1, USH1G, LCE1C, PI16, SCN2B, MTTP, MUC5B, RSPO1, EML2, SLC30A4, FRMD1, ATXN2,
RASA4B, TM4SF20, PGBDF, MILR1, FOXA2, GLUD2, MAGEA2, CAPNS2, MFAP5, PAX8, TBX22, NOTCH2NLB, OR6F1, XKR3, ZNF446, OR52E5, MAG, ARL14EPL, KL, ACE2, FOXN4, SPRR2F, TRPC5, UBE2L5, CGB3,
CCDC198, GASK1B, ZNF726, ZAR1, POMGNT1, AANAT, SLC35A3, LRRC72, LRIT1, CD79A, AXDND1, DAO, OR7C1, NXPE1, PTPRH, FAM170A, DMBX1, TLR8, GZMM, TARM1, VCX3A, SASH3, CELA2A, EXOC3L1, GJD2,
MIP, PGC, DNMT3L, PPL, LRRC43, NIM1K, OXGR1, RGSL1, AQP7, HHATL, CYP1A1, GML, FNDC1, CABP7, MBOAT4, TRPM4, CHRM4, ADGRF1, ANKRD33, TBC1D28, TBC1D26, FIGLA, FCN3, TDRD10, SLC6A12,
SMIM17, SIGLEC11, POGZ, GPR62, CD28, OSR1, CXorf58, CCDC70, RRM1, TF, ITGB6, NPHS1, CFB, GOLGA8N, PPP1R14C, CYP26B1, P2RX6, KLK2, FGG, SFTA2, ANKRD1, DUOXA1, GCSAML, FOXG1, LUZP2,
SPAG8, ANKRD30A, RNASE6, AREG, PRG2, ZC2HC1B, NR4A3, KRTAP13-4, TPRX1, HRG, METTL21C, TNMD, SP9, TAS2R43, KCNE2, TMPRSS12, DBH, GNRH2, GRIK2, IL10RA, TAS2R19, PPP1R3A, BMP3, C21orf140, TGM3,
TEN1, CD59, MVB12B, KLHL24, WDR31, TCEA1, FMN2, LOC730098, LTBP2, ACSM3, C1GALT1C1, PLEKHA3, ZCCHC2, STRN4, RIMS4, CHIC2, SLC25A23, CLDN19, PLPP1, SEMA6C, SUMF2, SNAPC1, TGOLN2, DGKI, MSMO1,
PPIA, ZNF484, TRMU, SLC23A2, MGAT5B, ZNF516, CRYBG3, PET100, UBC, PTCD3, RWDD4

Decreased expression (98):
- TSGA10IP (testis specific 10 interacting protein)
- SLC37A4 (solute carrier family 37 member 4)
- AP5S1 (adaptor related protein complex 5 subunit sigma 1)
- LPAR6 (lysophosphatidic acid receptor 6)
- SLC30A10 (solute carrier family 30 member 10)
- TBX10 (T-box transcription factor 10)
- PLA2G2C (phospholipase A2 group IIC)
- OR14A16 (olfactory receptor family 14 subfamily A member 16)
- SLCO1A2 (solute carrier organic anion transporter family member 1A2)
- ZNF324 (zinc finger protein 324)
- RGPD3 (RANBP2 like and GRIP domain containing 3)
- AK7 (adenylate kinase 7)
- TPPP (tubulin polymerization promoting protein)
- RNF39 (ring finger protein 39)
- TENM4 (teneurin transmembrane protein 4)
- RNF222 (ring finger protein 222)
- SPINT4 (serine peptidase inhibitor, Kunitz type 4)
- NRG4 (neuregulin 4)
- PLCZ1 (phospholipase C zeta 1)
- TMEM217 (transmembrane protein 217)
- VAMP2 (vesicle associated membrane protein 2)
- ATP13A4 (ATPase 13A4)
- ATP13A1 (ATPase 13A1)
- P2RY8 (P2Y receptor family member 8)
- PIGZ (phosphatidylinositol glycan anchor biosynthesis class Z (Gwada blood group))
- ODAD4 (outer dynein arm docking complex subunit 4)
- CCDC97 (coiled-coil domain containing 97)
- RNF214 (ring finger protein 214)
- MRPL2 (mitochondrial ribosomal protein L2)
- PLAGL2 (PLAG1 like zinc finger 2)
- A2M (alpha-2-macroglobulin)
- TRPC3 (transient receptor potential cation channel subfamily C member 3)
- CCDC121 (coiled-coil domain containing 121)
- NEU3 (neuraminidase 3)
- CSF1 (colony stimulating factor 1)
- RGPD6 (RANBP2 like and GRIP domain containing 6)
- ZFYVE19 (zinc finger FYVE-type containing 19)
- ART1 (ADP-ribosyltransferase 1)
- RRH (retinal pigment epithelium-derived rhodopsin homolog)
- HAGH (hydroxyacylglutathione hydrolase)
- EPHA10 (EPH receptor A10)
- CRYBA4 (crystallin beta A4)
- FOXP4 (forkhead box P4)
- CLEC4A (C-type lectin domain family 4 member A)
- TCAP (titin-cap)
- ORM2 (orosomucoid 2)
- CBLIF (cobalamin binding intrinsic factor)
- DLEC1 (DLEC1 cilia and flagella associated protein)
- ART4 (ADP-ribosyltransferase 4 (inactive) (Dombrock blood group))
- SOD2 (superoxide dismutase 2)
- KY (kyphoscoliosis peptidase)
- ANKRD30BL (ankyrin repeat domain 30B like)
- CYSLTR1 (cysteinyl leukotriene receptor 1)
- TMEM45A (transmembrane protein 45A)
- AK8 (adenylate kinase 8)
- MELTF (melanotransferrin)
- IFNE (interferon epsilon)
- SQOR (sulfide quinone oxidoreductase)
- FZD1 (frizzled class receptor 1)
- PPP1R3G (protein phosphatase 1 regulatory subunit 3G)
- SEZ6L2 (seizure related 6 homolog like 2)
- TRIM72 (tripartite motif containing 72)
- HES4 (hes family bHLH transcription factor 4)
- BICC1 (BicC family RNA binding protein 1)
- ACSBG1 (acyl-CoA synthetase bubblegum family member 1)
- ABCC3 (ATP binding cassette subfamily C member 3)
- LIMCH1 (LIM and calponin homology domains 1)
- VMP1 (vacuole membrane protein 1)
- UBE2O (ubiquitin conjugating enzyme E2 O)
- ROCK2 (Rho associated coiled-coil containing protein kinase 2)
- EPSTI1 (epithelial stromal interaction 1)
- SLC16A1 (solute carrier family 16 member 1)
- NUP160 (nucleoporin 160)
- TCL1A (TCL1 family AKT coactivator A)
- PAK1IP1 (PAK1 interacting protein 1)
- MRPL57 (mitochondrial ribosomal protein L57)
- SYT13 (synaptotagmin 13)
- MARCHF7 (membrane associated ring-CH-type finger 7)
- DOCK6 (dedicator of cytokinesis 6)
- ZFP2 (ZFP2 zinc finger protein)
- SPA17 (sperm autoantigenic protein 17)
- ZMIZ1 (zinc finger MIZ-type containing 1)
- ZNF582 (zinc finger protein 582)
- SHISA7 (shisa family member 7)
- CA11 (carbonic anhydrase 11 (inactive))
- UTRN (utrophin)
- OFD1 (OFD1 centriole and centriolar satellite protein)
- NANOS1 (nanos C2HC-type zinc finger 1)
- CRYL1 (crystallin lambda 1)
- LPL (lipoprotein lipase)
- NAT9 (N-acetyltransferase 9)
- GPR155 (G protein-coupled receptor 155)
- SMIM20 (small integral membrane protein 20)
- CNBD2 (cyclic nucleotide binding domain containing 2)
- RASGRP1 (RAS guanyl releasing protein 1)
- ELFN1 (extracellular leucine rich repeat and fibronectin type III domain containing 1)
- PTAFR (platelet activating factor receptor)
- YTHDC2 (YTH N6-methyladenosine RNA binding protein C2)
